# Mechanically Strained Nheks Control GSE70084 1

Organism: Homo sapiens
Source: Enrichr library RNAseq Automatic GEO Signatures Human
Set type: genes differentially expressed between conditions of a GEO RNA-seq study

Up-regulated or higher (250):
P4HA2, ZNF285BP, DMTF1, EFR3B, ZNF234, CDH2, TBX3, DNASE1, KRABD2, RESF1, ENC1, TASOR, GPRC5A, FBXO30, CHML, PGM2L1, MAP1B, MFAP3, ZNF813, GCLM, NIPA1, HS6ST3, ZNF518B, PRR11, THRA,
AC026348.1, SQSTM1, NCOA3, ITPRIPL2, IL6R, AC012314.2, SETBP1, TTLL7, SLF2, EXO5, SECISBP2L, LINC02693, NBPF14, RAB11FIP2, GABPB2, OSGIN1, SPP1, PAN2, ZNF347, WNT5A, KDM7A, HJURP, PRDM10, RP11-618P17.4, MAP3K2,
BRWD1, EVI5, PFN1P2, IL6ST, LAMA3, GLS, NAV3, ZNF841, ITGA6, IQANK1, XYLT1, NDRG1, KIF5B, TNRC6C, TMOD2, AC012314.6, TNFSF15, GAREM1, BLTP3B, RFTN1, CHST15, TCHH, KLF5, ZNF468, ROCK1,
CD68, ZNF37A, MT-ND5, MDGA1, UBE2FP1, MMP9, PLAU, ATXN3, PFKFB3, KIAA1549, CPEB4, GXYLT1, ITGB6, MAFG, ZNF525, ZDHHC23, ZNF528, TFPI, ZNF33A, WNT9A, NRP1, AIPL1, REST, TIPARP, UHMK1,
HKDC1, ZKSCAN3, TMTC3, BAMBI, RMND5A, ZNF761, PMEPA1, C13orf42, MDM4, BCL2, R3HCC1L, ANTXR2, NRIP1, MICOS10-NBL1, OTULIN, GRB7, LHFPL2, ARNT2, PUM2, RP11-108O10.8, SKIL, L3MBTL3, PAPPA2, SEMA4B, SACS,
TIGD1, AKR1C1, AKR1C2, CHST11, PRPS1P2, CREB5, HLTF, ITGA2, CSMD3, ZNF638, MAP3K5, FOSL1, AC012314.5, POU2F1, ZFX, PTPN4, CENPE, MBOAT2, RP1-130H16.18, KBTBD11-OT1, WNT7B, NET1, SGPL1, ATOSB, ZNF718,
CDYL2, ELK4, PTPRJ, PCDHAC2, AC012314.4, DUSP4, ZFP92, CEMIP2, DNMBP, UNKL, RAB3B, VEZF1, FZD7, TTC3P1, ZNF268, KCNJ15, TGFBI, ANGPTL4, CYP1B1, ZNF28, SERPINE1, TRIM16L, SLC7A11, RICTOR, INA,
CKAP2L, GPAT3, FSIP2, FLRT1, PHIP, CLOCK, TSC22D1, AC008522.1, ZBTB10, TXNRD1, KDM3A, PTHLH, PPM1L, ZNF765, ZNF790, VEGFA, NCEH1, ATL3, DCBLD2, MGA, RASSF8, ZFR, HRH1, AAK1, CCDC7,
ZSCAN29, GAB1, MT-ND4L, CYP27C1, DSC2, HMOX1, CTD-3074O7.11, NKTR, ZDHHC11, HSPA1A, FAM111A, IFNAR1, AC012314.3, JAG1, ZNF470, SULT1A4, ADGRE5, CMTM4, GJC1, MALT1, AC012314.1, LACC1, LAMC2, MAP3K9, TMEM200A,
OGA, CDK19, UHRF2, KIAA0232, ADCY1, TGOLN2, SRXN1, ZIK1, LRRC37B, AC002310.11, TAF7, SMAD7, NEMP1, RP11-443P15.2, CNBD2, NTN4, SYNJ2BP, ANO1, ADSS1, TM9SF1, ITSN2, SIX4, PDS5B, SRGAP2D, ZNF45

Down-regulated or lower (250):
ABHD11, AC007325.2, AC090958.1, ACSF2, ACSS2, ACTR1B, ADISSP, ADM, ADPRS, AKR1A1, APCDD1, APLN, ARFGAP2, ARHGEF19, ARK2C, ASS1, B9D1, BBS1, BDH1, BEGAIN, BEX2, BLOC1S4, C1QTNF1, C1QTNF3-AMACR, C1R,
C1RL, C1S, CASTOR1, CCBE1, CCDC71, CCN1, CDC45, CDHR1, CDK4, CDK5RAP3, CDPF1, CFAP300, CH507-9B2.3, CHCHD5, CHMP6, CIMAP1B, CIRBP, CLDN1, CMKLR2, CMPK2, CNDP2, COL8A1, COMTD1, CTB-63M22.1, CTC-281F24.3,
CTC-518B2.8, CTC-575D19.1, CTC1, CTD-2545G14.7, CTH, CUEDC2, CXCL14, CYB5R1, DCDC2, DCP1B, DDX28, DDX49, DEMA1, DLK2, DRC8, DUSP1, DUSP23, ECE2, ECI1, EEF2KMT, EIF3G, ELMO3, ENKD1, EPSTI1, EWSR1,
FAM117A, FAM181B, FARSA, FBXO2, FBXW4, FGFR4, FJX1, FUZ, GBP1, GCAT, GCDH, GET4, GJA5, GK, GLUL, GMPPB, GPSM3, GRAMD2A, HAGHL, HERC5, HERC6, HLA-B, HLA-C, HMBS, HMGCS1,
HSPB1, HVCN1, IFI27, IFI35, IFI44, IFI44L, IFI6, IFIT1, IFITM1, IFITM2, IFITM3, IGFBP2, IL17D, IRF3, ISG15, JUND, KLHL41, KLK10, KLK5, KREMEN2, LAT, LCE1C, LGALSL, LIAT1, LRAT,
LRRC73, LSM10, LURAP1L, LY6E, LYPD6, MAT2A, MED11, METRN, METTL1, MPI, MPV17L2, MRPL12, MRPL2, MRPL55, MRPS26, MTX1, MVB12A, MVD, MVK, MX1, MX2, NELFE, NINJ1, NIPSNAP1, NMRAL1,
NOC4L, NPEPL1, NPIPA5, NPNT, NRSN2, NUDT22, OAS1, OAS2, OBSL1, ORAI3, PARP9, PCYT2, PDCD2L, PDPN, PEX10, PFKM, PIH1D1, PLEKHJ1, POC1A, POLA2, PRMT3, PSMB8, PTP4A3, PYCR3, QPRT,
RAC3, REPIN1, RHCG, RNF5, RP11-298I3.5, RP11-44M6.3, RP11-468E2.1, RPL15P3, RPUSD3, S100A9, SAMHD1, SERPINB13, SFXN2, SHISA5, SHMT1, SIGMAR1, SKP2, SLC13A3, SLC15A2, SLC25A10, SLC25A11, SLC39A11, SLC39A4, SLC52A1, SMARCA1,
SMPD2, SNRPA, SNX17, SPINK5, SPRR1B, SPSB2, SRSF2, SRSF5, ST3GAL3, STARD5, STAT1, STAT2, STUB1, SULT1E1, TAX1BP3, TLCD3A, TM7SF2, TMEM101, TMEM129, TMEM198, TMEM52, TMT1A, TPGS1, TREX1, TRIM22,
TRIM34, TRIP6, TSHZ2, TSLP, TXNRD3, TYMP, UBE2L6, UBXN11, UNC93B1, UPK1B, UPK3B, UQCC4, VGLL1, VPS25, VSTM2L, WDR25, WDR83OS, XPNPEP1, YDJC, ZNF524, ZNF580, ZNF747, ZNF837, ZNRD2, ZP3

Study: GSE70084
